Set: Carbidopa (monohydrate)_RPMI-7951
Species: Homo sapiens
Database: Harmonizome dataset Tahoe Therapeutics Tahoe 100M Perturbation Atlas
Description: Carbidopa (monohydrate) perturbation in RPMI-7951 cell line (Tahoe Therapeutics)
Set type: drug perturbation
Association: gene-drug perturbation associations by differential expression of gene following drug perturbation
Measurement: gene expression by RNA-seq

Increased expression (100):
NDRG1, VIM, STC1, TIMP3, GBE1, P4HA1, PLOD2, ERO1A, SPARC, COL1A2, CD109, PFKFB4, TENT5A, WSB1, DLG1, FAM13A, ZBTB20, ESYT2, UBR5, EYA1, RBPJ, ITCH, HSP90B1, RAB6A, CDK19,
UBA6, ZNF395, CLIP4, MLLT10, FNDC3B, POFUT4, SNX14, PGK1, TGFBI, TMEM178B, CDCP1, INSIG2, MCTP2, NRP1, ELL2, JARID2, PLIN2, SETD5, HIF1A, IGFBP3, IGFBP5, TRAM2, MINDY2, ANKIB1, ZMYND8,
ERRFI1, PRKRIP1, LMAN1, ZNF148, XPO1, TANC2, FBXO42, IKBIP, PDE10A, NBEAL1, SLC6A6, EHD2, ARL4C, NGLY1, BNIP3L, CBFA2T2, FAM162A, ARHGAP35, KMT2C, COPA, ITPR1, SNX13, MLLT3, TMEM158, ANKH,
SKIC3, LNPK, TRPM7, PDK3, WDR45B, INSIG1, USP34, TBC1D20, CHD1L, CDC27, PAFAH1B1, PHF20, NUCB2, SH3PXD2B, LOXL2, NPEPPS, AGPAT5, NAV2, ITGA1, GRB10, CKAP2, CCL28, SDK1, STAT1, VKORC1

Decreased expression (100):
CXCL8, FN1, CD44, GAPDH, NAMPT, MYH9, ITGB1, POTEF, HSP90AB1, HSPA5, SOD2, HNRNPA2B1, UBC, SERPINE1, AHNAK, RAB7A, KPNA4, THBS1, ANKRD11, DCBLD2, EEF2, TFPI2, PPP1R15A, RPS27A, ATP2B1,
GLS2, CLIC4, ABL2, YBX1, ENO1, CUL3, ARIH1, H1-0, DST, DNAJC5, CALM2, PSME4, CCNL1, MAP4K4, PDLIM5, HNRNPU, DSCAM, USP15, SMAD3, MCL1, RALY, RABGEF1, EIF4G2, APP, HUWE1,
SLIT2, ACTN4, GLIS3, COL6A1, EGR1, NFKB1, IL1B, TOP1, EXT1, HSP90AA1, VCL, ADAM17, WDR43, ASPH, FLNA, MSN, EIF4A1, RRBP1, ERBIN, SFPQ, ZNF644, BRD2, PSMD14, RPL4, BZW2,
DOCK5, CRY1, TSC22D2, WNT5A, DDX5, HYCC1, NPM1, LDHA, PALM2AKAP2, COL4A2, B2M, IFRD1, ZEB1, NCOA3, SDC4, BHLHE40, PUM2, PKM, FAM20C, YWHAQ, UBE2E2, ACTR3, EIF3A, ITGA5, LOC112694756
